# K562 TACEDINALINE 10UM 24H

Organism: Homo sapiens
Source: Enrichr library Sciplex Drug Perturbation Signatures 2025
Set type: genes differentially expressed after treatment with a drug or compound
Resource: https://jaspar.elixir.no/

Up-regulated or higher (499):
SUGCT CERS4 CTSB TRIM66 ZFC3H1 SEPTIN6 OSBPL3 ZNF367 ARHGEF12 EZH1 PRKCB RYBP FLNA NHSL1 TAX1BP1 UPP2 RSRP1 CD81 ETFB CACNA1A COX6A1 CNNM2 PRKN LPCAT2 TMSB10
PLEC ITSN1 TMEM163 MPP2 TSPAN5 NLK P3H1 MEF2A SCG3 TEAD1 PREPL BMP2K KAZN EXOC6 STIL EXT1 TTBK2 ATP2B4 EEF2 AKT3 MYO6 FBXW8 LTBP4 IER3 PTP4A2
RHOBTB1 IQGAP2 YWHAB CLINT1 EGR1 CHML ZMIZ1 INTS6 SSBP3 CLASP1 CLIP2 EXOC3L2 KLHL23 RPS6KA3 CAMTA1 MIPOL1 MAPK8 RABGAP1L RUNX1 CTNNA1 NABP1 FGD4 MARK4 AAK1 FAR1
GDF15 PTPRF TMEM164 RAPGEF2 NPTXR TRIM33 HM13 AGPAT4 HS2ST1 SASH1 PCSK7 HBG1 EIF4G3 MYLIP MBD5 RBM47 APLP2 NES KRT18 MARCHF2 RRBP1 TUBA1A EPB41L5 CCDC126 IL16
ERC2 ZNF83 EPHB2 HSP90B1 COP1 EXTL3 ANXA6 USP9X ZNF385A TUBA1C EML6 GPSM2 ENSA SMIM14 POLR3A RAB3B PRKAR2A SERTAD2 STK38 CCDC92 SRPK2 EPB41 RPLP0 MAML3 ST3GAL2
PBX3 RPS8 HNRNPC FYN CA8 FLNB IL6ST COL26A1 FRRS1 CCM2 WDFY2 TPST1 LDLRAD3 EML4 HBA1 MYO1D SLC25A12 ERO1B RPS6 TUT4 ANKRD6 RAB11FIP1 CAMKMT SH3PXD2B DENND5B
LAMP2 ALDH1A2 DOP1B TRPS1 RGS9BP TRAPPC9 ASAP1 TNRC6B RASSF3 AP1S2 CD46 MAGI3 ACYP2 TTLL7 CALB1 RELN SPTAN1 CASK NEO1 VGF DNM1 ADD2 PRDX1 FMNL2 FRMD5
MAPT AKIRIN1 FBXL20 SLC12A2 DNAJC1 ARHGAP9 ARL15 AMN1 PLAAT3 MDH2 FTH1 TCF7L2 SND1 EHBP1 AHNAK TNFRSF1B COPA ACSL3 IFI6 ARHGAP26 TMEM120B BRWD3 CREG1 ADGRB3 HERC1
EPHB6 RNF130 CAMK1D CAVIN1 EEIG2 SEZ6L2 RALGAPA2 SLC20A1 ANXA11 TBC1D19 LONP2 KDM5B CDK19 MFGE8 NPL SESN3 SCN9A CALM2 FRYL CLSTN1 GRB2 SMG1 WWOX ZNF609 HBE1
FGFR1 DNM3 SWI5 HIBCH RALGAPB FN1 SMAD6 HLA-E UBE4A AKAP13 CAMSAP2 TPCN1 SLC2A3 ATP2A3 CHST11 UBE2E2 ALOX5 PHC2 CMIP TIMP1 PLIN5 SPIRE1 DST CD2AP PDE4D
BACH2 NEDD4L BCAR3 RERE TNIK ASAP2 UBB UNC13A PPCDC IDH2 SMAD5 SYNE2 TXNIP MLXIPL RNF216 FGGY HNRNPLL TPM3 VMP1 H4C8 BICD1 CTIF UBR5 BCL2L1 VAV1
TUSC3 ZSWIM5 MAPKAPK2 TANC1 TANC2 PKM METTL27 SIL1 YPEL1 RPS2 ITPR2 LGALS8 SLC35F3 EPS15 NUMB CALR PACSIN2 TUBA1B MYO1F SFTPA2 MAN1A1 UBE2H HACD1 PPP1R21 PEAK1
UGCG KHDRBS1 EXOC6B TYW1B TMEM54 ZHX3 RNF24 MFHAS1 UBR3 MED13L ARHGEF3 RTN3 TOM1L2 ZSWIM6 RPS3 POU2F1 RPL8 CLEC16A MEIS3 PI4KA IL23R TBC1D5 DENND4A ACSL4 KRT19
RSU1 PRKD1 NOS1AP GYPE KIAA1958 RPL37 CPEB4 ABCB9 JUP VIM DOCK4 MAPK1 BBS9 ECE1 TOR1AIP2 SEL1L3 NEK7 SERPINE1 KRT8 MGST3 STAU2 PABPC1 NQO2 CD164 RPLP1
RHPN2 GALNT6 PIP4K2A SAMD5 SH3KBP1 CPPED1 TUBB4B BST2 RPL18A ARMC9 CALU RNFT2 ERBB3 FBXL2 PCMT1 DCAF7 SCAP RPLP2 TOP2A METAP1 HSD17B4 ITGAV ADGRL1 TMEM154 OSBPL6
USP6NL HBG2 CTSD ATP6V0A2 PTGES2 MFSD12 MYH10 HSPG2 BTG1 RAB14 ATP2B1 SAMD8 SLC8B1 PLD3 LRMDA CLTCL1 CAP1 PPM1E DMD TMEM108 NCOA3 TENM1 MYO9A MRE11 PRKCE
PPIB PPFIA1 SLC22A23 SPTBN1 CREB3L2 ENDOD1 LYZ DLG1 PIK3C2A BSG VCL COL1A1 SNX29 SNAP29 CKB CEP85 RPL28 FBXL18 MGA RNF168 SLC35D4 PIP5K1A ANXA4 NRAS HIP1
FOXO3 PARD6B KNL1 CSTPP1 SSR1 GMCL1 MKNK1 PTPRS TUBB6 PGPEP1 PPA1 RPS21 SORCS1 N4BP2 USP48 PLEKHH2 TP63 KEL CLU PTEN SIPA1L1 ELL2 HADHB HIVEP3 AGFG1
JARID2 RSL1D1 NFAT5 MEAK7 JPT1 CCNI GLYAT CRADD HSPA5 LAPTM4B ACTG1 TTC3 SH3BGRL3 ZNF124 GSE1 OAZ1 TRIM2 GMPR DAAM1 H2BC8 MBNL1 ARL6IP1 TK1 STK4 CRISPLD2
FAM117A STT3B FAM168A PTPRJ AHI1 CYFIP2 KLHL29 PDLIM5 USP53 MAP7 GMDS CCND3 GNG7 CCSER2 CFAP161 MYH14 GIPC1 EZR EPB41L2 PPP3CA LITAF NEBL RPS12 RHOC

Down-regulated or lower (500):
DDX46, FANCA, IFT25, GNAQ, NOP58, FAM13A, PDS5A, PPP2R5C, HMBOX1, MLXIP, SUGP2, TLN1, PTGES3, RORA, AK1, NR6A1, ARL5A, MRPS27, PCSK6, HNRNPD, ERBIN, HPCAL1, MARCHF6, PSMA1, EIF4B,
STRN3, MAST2, DPP8, TYW1, ANK1, MOB3B, AKAP11, KIF20B, YME1L1, SMIM44, SMARCA4, SOS1, THRAP3, VEPH1, KRIT1, CANX, URB1, QKI, NF1, RAB27A, DNM2, HECTD1, SOX6, IREB2, KPNB1,
FHIT, ESYT2, AOPEP, SKI, SLC25A13, CCDC91, STEAP1B, ATXN2, GNPDA1, MAML2, ENO1, ST3GAL3, N4BP2L2, ACO2, UBE2E1, TRIM56, NOL10, TLK1, ANKLE2, LIN28B, VPS13D, LDAH, MYO19, ABCC4, TIMM44,
ZFPM2, IGF2BP3, CDC45, HERC4, TASOR2, NUP210, EEF1D, ZNF106, CHD4, RBMX, NSD1, RPS5, AP3B1, GCN1, USP32, USP34, SFSWAP, TGFB1, SGMS1, PTBP3, ANKRD17, DBF4, NDC80, ATP6V0E1, ANK3,
UTP20, SLC6A6, LSM14A, ARID1B, HDGF, WNK1, GTF2I, MED13, IGF2BP1, LRRC8B, PCDH9, FANCD2, TBL1XR1, CDK17, NAA25, ARHGAP21, ANP32B, ERI3, NCOA6, TFDP2, TMEM87A, TRIM24, DSCAM, MTHFD1L, LRCH3,
IGF2BP2, SELENOF, ARID1A, YTHDF2, UBN2, NUCKS1, IARS1, RAB3GAP1, NSMAF, PPIP5K2, TPR, QSER1, YARS1, DDX56, KDM2A, SMARCC2, SLC25A17, CLNS1A, UBXN4, DDX10, UBE3C, LARP1, CCDC18, EIF4G1, FERMT3,
ST8SIA6, PEX14, METTL15, UNC13D, CELF1, TNRC18, LRP12, ECPAS, WDR33, SLTM, ARHGAP11B, CASP8AP2, COG5, UBE4B, ANKRD11, CRPPA, FBXO42, LARS1, DAND5, PLCL1, PHF19, MAU2, MSI2, GART, TRIM27,
SCARB1, SIK3, CCAR1, GTF2F2, ADGRV1, CEP350, RNF217, WDR70, GNB1, DNAJC8, OGT, CTCF, TSC22D2, CCNY, KANSL1, PDE7A, TRAP1, P4HA1, SLC6A8, PPA2, FDPS, CUL1, MVD, DEAF1, MTDH,
ATG7, FBXL13, AMBRA1, CENPF, AFG2A, PPP6R2, CREBBP, WDR4, SRMS, FNDC3B, CRKL, ADNP, SREBF2, ZMYND8, ATAD5, JMJD1C, ACACA, XPO5, FBXO28, POLE, AGPAT3, SETD2, DCAF10, SRRM1, FNBP4,
YWHAE, FASN, SMARCC1, SPRED2, TBCD, DNAJC7, LYRM4, SLC7A11, AGL, ATAD3A, STAT5A, KATNBL1, SLC25A37, NMT1, DCAF1, GON4L, TNPO3, ZNF207, SHLD2, HEATR1, POLR1B, CEP170, ENPP3, STXBP5, TCF25,
PUM2, CHD9, NSD2, AVL9, SAFB, TCF12, TET3, RBM6, COMT, TTF2, PPIG, NUP205, DNAJC9, DOCK8, ENOSF1, ACSS2, ARHGAP6, NCKAP1, RHEB, PHF14, EIF2B3, MTOR, WARS1, PBRM1, MYO3B,
NIBAN1, PPP6R3, ARID2, FKBP15, NUP153, KCNQ5, SMG6, CARD11, DIDO1, FUBP1, PRDX5, HNRNPR, TTC17, NBAS, SRRM2, RPSA, RPTOR, GAPVD1, PTPN7, POLE2, OGA, MMS22L, MBD4, DENND1A, CBFA2T3,
TBC1D22A, BCAT1, SCFD2, DYRK1A, ABL1, GPHRA, PDSS2, RTN4, IPO7, METTL8, ZCCHC7, TCP1, MDN1, MARCHF3, NMU, DNMT1, DNPEP, SCAF8, ACTN4, FARS2, XYLB, PTBP2, FBXO11, DIP2B, SLC3A2,
BRIP1, PHKB, CUX1, BRAF, CAB39, CCT3, TTC27, ELP4, XPO1, UBA2, MARCHF7, RHAG, U2SURP, KDM2B, DIAPH3, EXOC4, MLLT10, KIF2A, DARS1, LIN9, BAZ1A, CDKAL1, PHC3, TLK2, TCERG1,
KNTC1, CDK12, RHOT1, PMEPA1, ESRRB, GFPT1, CPED1, VWDE, SDHA, FOXK2, MAP3K5, DIAPH1, CMSS1, RSBN1L, RBM20, BRCA1, FANCI, ADAMTS3, PRKAR1B, CSE1L, SERPINA2, ANTXR2, FAM193A, CLIC1, GBE1,
CDC42SE2, UBE2K, PPP1R12A, HIC2, CCDC138, MKLN1, PRRC2C, CDK6, MUSK, MAP4, SMYD3, LRIF1, CEP85L, CLIP1, NRDC, CNST, ETV6, CR1L, BAZ1B, UBE2L3, MEIS2, TNRC6A, KDM3B, BICRAL, TIAM2,
KMT2A, KIF18B, HIVEP1, USP15, ZYG11A, OPA3, DNA2, MED15, VPS13B, GOLPH3, RREB1, H2AC6, TNPO2, RACK1, SLC20A2, PRKDC, AIG1, SLC25A21, GLYR1, MND1, MAP3K4, HS3ST3A1, SATB2, KIF15, YES1,
PUS7, KLHDC10, PSMD5, CRTC3, PA2G4, RPRD2, NUP214, RBM33, DDX17, TAF1D, E2F3, ZNF638, GPBP1L1, ZEB2, FAF1, EGLN1, GALNT5, XKR3, AGAP1, LRP8, ZNF644, MON2, PPP5C, LIMS1, ARID4B,
LRPPRC, OXNAD1, AFG3L2, SNX9, SUSD1, TFPI, CDC42BPA, PKN2, DNAJC11, GMPS, PKIB, ITFG2, REV3L, TET1, MCPH1, SCD, ASH1L, CHCHD3, RAD51B, ARFGEF2, POM121C, ELAVL1, BIRC6, ARHGAP24, DHDDS,
BDP1, PRKCA, FGF13, USP47, DGCR8, KIF13A, GLG1, NDC1, CENPP, SET, ACBD6, LRBA, UBAC2, KMT2E, PNPT1, IMMP2L, EIF3B, GATAD1, SRSF4, KIAA0232, R3HDM2, HSPD1, NR3C1, PTPRC, BCR
